Organism: Homo sapiens
Source: Enrichr library RNAseq Automatic GEO Signatures Human
Set type: genes differentially expressed between conditions of a GEO RNA-seq study

Up-regulated or higher (250):
CKAP5, POLQ, SLC7A5, MTHFD1L, MAD2L1, CENPK, SLC7A11, SPDL1, MRPL51, HAX1, CIP2A, CDK1, CCNF, GINS3, POLA2, CDCA7, SGO2, WDR76, UBE2C, ENO1, CDCA5, NEIL3, TNFSF14, TARS1, SLC6A9,
CLSPN, MKI67, PKMYT1, DSCC1, HSPD1, KIF4A, PLK1, GINS1, TOP2A, PSMA5, JRKL, POLE2, NAB2, VLDLR, RMI1, PARPBP, NASP, KIF23, CBS, EXOSC8, RAD51, QNG1, SRSF1, SKA3, LMNB2,
CKS1B, TUBA1C, WDR12, SLC1A4, KIF20A, SAPCD2, WDHD1, CDC6, PHGDH, HELLS, CENPF, EXOSC3, MND1, KIFC1, RRM2, EXOC2, FANCA, HJURP, STMN1, PRDX1, CCNB1, UHRF1, GTSE1, ZNF594, CCNB2,
CIT, NUF2, CDC20, RFC4, KNTC1, RANBP1, ADM2, TROAP, GAPDH, PRC1, DIAPH3, BRCA1, AURKB, CENPI, ZWINT, GMNN, CHAC1, EGR2, E2F8, CCDC150, SSRP1, PSAT1, FBXO5, RAD54L, KIF14,
ASNS, METTL13, GINS2, TTK, MYBL2, C19orf48P, RAN, RAD51AP1, SEMA7A, TRIP13, PRDX4, PAICS, PCLAF, GRB10, XPOT, CDCA8, FOXM1, PUM3, CENPN, FARSB, RBBP8, CCT6A, ATP5MF-PTCD1, PLK4, PLAGL2,
XPO5, E2F1, DCLRE1A, SKA1, PRR11, CD63, ARHGAP11B, KIF11, MCM3, BUB1, HNRNPF, BIRC5, ASPM, SMC1A, VBP1, GLIS2, ICMT, GLS, MCM5, CHPF, TRIB3, KIF18B, MCM10, NUSAP1, GART,
RECQL4, PSMA2, RFC5, PA2G4, DTL, KIF15, ACTL6A, EME1, DDIAS, NEK2, ESPL1, EXO1, KNL1, ANLN, E2F2, TRAIP, SLC1A5, CLIC4, CENPU, GOT1, DEPDC1B, AARS1, FBXO43, IMPDH2, TUBA1B,
ALDH1B1, NCAPG, VDAC1, PLRG1, FAM111B, SHCBP1, PSPH, SLC43A3, NCAPH, ASF1B, CENPE, SLC25A22, TYMS, MCM4, IRF4, ESCO2, YWHAG, CDKN3, BUB1B, TICRR, SGO1, CHAC2, ARHGAP11A, CTTN, KIF2C,
CDT1, AUNIP, FEN1, TK1, CDK4, XRCC2, KIF18A, PSMD1, TMEM69, MCM2, GEN1, NSD2, CCNA2, EPOP, BLM, NAMPT, YWHAE, KPNA2, CLIC1, HASPIN, AURKA, MAT2A, PCK2, TSLIG3B, RPL22L1,
HROB, MAN1A1, NOC3L, ARL2, PCNA, HMMR, DYNC2I2, CKAP2L, DHFRP1, TUBB, FANCI, RFC3, PRDX3, BCAT1, OIP5, DLGAP5, MELK, CENPW, PIGM, TNFRSF18, TPX2, INCENP, CENPO, EIF2S2, TRIM69

Down-regulated or lower (250):
ABC13-47488600E17.1, ABCC2, ABHD17B, ABTB1, AC006042.8, ACVR2A, ADAMTS10, ADPRM, AKR1C3, ALOX5, AMIGO1, ANO9, AREG, ARHGAP4, ARHGAP45, ARHGEF7, ARL4C, ARRDC2, ATG14, ATG16L1, ATOSA, ATP6V1G1, ATXN1L, AXIN2, B3GAT2,
BBS2, BCL11B, BEND5, BNIP3L, BTG1, CA14, CACNA1H, CACNA1I, CAPN5, CASTOR3P, CATSPERH, CCDC183, CCR9, CDC14A, CDC42SE1, CDKN2AIP, CHD6, CHMP7, CIDECP1, CITED4, COL5A1, CRBN, CREBBP, CREBRF, CSF3R,
CSGALNACT1, CTSW, CUBN, CXCR4, CXorf65, CYTH1, DAZAP2, DCAF5, DCHS1, DDX5, DENND6A, DUSP8, DYRK2, EEIG1, ELF2, EPC1, ERO1B, ERP27, EYA2, FAM238A, FBXL20, FBXO33, FRAT1, FXYD7, GARRE1,
GCC2, GCNT4, GPRASP1, GSTM2, GTF2IP1, HAUS3, HBG1, HBP1, HEBP2, HERC1, HERPUD2, HIP1R, IKZF5, INPP5D, IRS2, ITM2A, ITM2B, ITPKB, ITPRIP, KANSL1, KAT6A, KAT7, KDM3A, KLF2, KLHL24,
KLHL3, KLRB1, KMT2E, KRT72, LEPROTL1, LIMK2, LMBR1L, LPAR2, LRCH4, LRRC37B, MAPKBP1, MARCHF8, MARF1, MASP2, MAX, MBTD1, MDM4, MED13L, MEF2D, MEGF6, MLXIP, MOAP1, MORN3, MTND4P15, MVB12B,
MXD4, MXI1, NAA16, NBPF9, NECAP2, NHSL3, NLRP1, NR1D2, NRBP2, NRIP2, OCM, OSER1, OSMR, PARP8, PBXIP1, PCSK4, PDLIM1P2, PER1, PGBD3, PHB1P9, PHC3, PIK3IP1, PIK3R1, PIK3R5, PLCD1,
PLEKHM1P1, PLEKHO1, PLXNA4, PNPLA2, PNRC1, POU6F1, PP2D1, PPBP, PRAM1, RALGPS2, RASA3, RASGRP2, RASSF6, RBM33, RBM38, RELCH, RGS2, RICTOR, RIN3, RNF103, RNF139, RNF166, RP1-179N16.3, RP11-188C12.2, RP11-677N16.1,
RP4-635E18.9, RP5-1187M17.10, RREB1, SAMTOR, SAP25, SARAF, SCML1, SDK2, SENP7, SERINC5, SETD1B, SF3B1, SH3D19, SIAH3, SIDT1, SIGIRR, SMAD7, SMPD1, SNED1, SNN, SNRK, SORL1, SPEG, SPSB3, SPTBN1,
SSPOP, ST6GALNAC1, STIM2, STMN3, SULF2, SYTL2, TANC2, TBC1D10A, TC2N, TCP11L2, TENM1, TENT5C, TEPSIN, TLE4, TMC8, TMEM119, TMEM131L, TMEM191A, TMEM86A, TNFAIP3, TOB1, TPP2, TRIM3, TSC22D3, TSPAN14,
TSPYL1, TSSK3, TTC21A, TWF1, TXNIP, UBE2H, UPB1, UTRN, VAMP3, VPS9D1, WHAMM, WNT10B, WNT7A, WWP1, YPEL2, YPEL3, ZBP1, ZBTB10, ZBTB18, ZDBF2, ZNF394, ZNF467, ZNF652, ZNF805, ZXDB

Gene set: Regulators T-Helper Lineage Specification GSE71645 2
Study: GSE71645
